Organism: Homo sapiens
Source: Harmonizome dataset LINCS L1000 CMAP Signatures of Differentially Expressed Genes for Small Molecules
Set type: small molecule perturbation
Association: gene-small molecule associations by differential expression of gene following small molecule perturbation
Measurement: gene expression by L1000 assay

Increased expression (118):
1060P11.3, ABCC5, AEBP1, AKR1B10, AMIGO2, ANO1, ANXA1, ARHGEF2, ATF3, CDKN1A, CHAC1, CLEC11A, COL6A2, COLEC12, CPA3, CRISPLD2, DCN, DDIT3, DDIT4, DHRS2, DKK3, DSP, DSTN, DUSP1, EIF5A,
EPAS1, EPCAM, EZR, FBN2, FEZ1, FHL1, FN1, FOSB, FOSL1, FOXO3, FST, GUSBP11, H1-0, H1-2, H2AC8, H2BC12L, H2BC8, HERPUD1, HLA-DQA1, IER3, IGFBP5, IGFBP7, IGHD, IGHM, IGKC,
IGKV1-5, IGKV3-20, IGKV4-1, IGL, IGLJ3, IGLV2-23, IGLV3-19, INHBA, IRF6, JUN, KDM7A, KLF4, KLF6, KLRK1, KRT18, KRT19, KRT6A, KRT6B, LGALS1, LUM, LYZ, MAFF, MGP, MMP11, MPO,
MS4A3, MYRF, NCAM1, NET1, NFKBIA, PDLIM3, PHGDH, PHLDA1, PKP1, PLAU, PLCB1, PLPP3, PLVAP, POPDC3, PRTN3, PTGIS, PXDN, RAB2A, RHOB, RUNX1T1, S100P, SERPINB2, SFN, SLC38A2, SLC75A1,
SLC7A11, SNAI2, SPARCL1, SPINT2, SQOR, SRSF6, STC2, SULF1, TACSTD2, THBS2, TIPARP, TNFRSF21, TNNT1, TXNIP, VIM, WARS1, XIST, ZFPM2

Decreased expression (93):
TSPAN3 PTDSS1 TSPAN8 EBNA1BP2 KIF2C TNFSF10 RUBCNL AGPAT5 CXCL13 HEXIM1 ATP1B1 ADGRE5 GRWD1 CEACAM5 F12 AMD1 HAT1 SESN1 SEH1L IFITM2 HOXD1 MARCKS C3 CTSH TUBB2B
PPBP TOP2A PDZD8 CARMIL1 PRR7 SPRY2 MPZL1 MAD2L1 PIP TFRC PPIG PELI1 AGT MLEC PROM1 PTP4A2 CRYAB TCN1 LGALS3BP CLN5 DLEU1 DNAJB1 RPA1 PPARG SLC35F2
AQP3 GTF3A SLC1A1 PEG10 PRPS2 CCDC47 MRPL19 BST2 CSK NEFH SYBU GTPBP8 ARL6IP5 TM4SF1 RPIA PLAC8 HOXA10 PAICS PLAGL1 MET TRIM14 NDFIP1 PRPF4 TMEM126B NUP62
MYC LTF ATP6V1D CXCL5 ADI1 LRRC8D CHPT1 LY75 BIRC5 UNC119B HPRT1 NACC2 COX11 GGH CDK4 CALML4 HSPH1 CCND3

Set: BRD-K43620258_3,5-dichloro-2-hydroxy-N-(2-methoxy-5-phenylphenyl)benzenesulfonamide_NCIH508_6.0_h_80.0_um
